# Vinblastine-0.3 mg/kg in Saline-Rat-Liver-5d

Organism: Rattus norvegicus
Source: Enrichr library DrugMatrix
Set type: genes differentially expressed in rat or human cells and tissues after a compound
Resource: https://ntp.niehs.nih.gov/drugmatrix/

Up-regulated or higher (311):
A2m Abcb11 Acta2 Aif1 Akr1a1 Akr1d1 Anxa5 Ap2m1 Apoa1 Apoe Arf4 Atp5mc2 Atp5pb Babam2 Bloc1s2 Bsg Btf3 C18h18orf32 C1qa C1qb C1qc C2 C3 C4bpa C4bpb
C9 Calm2 Calm3 Canx Ccng1 Ccz1 Cd36 Cd53 Cd63 Cdc42 Cdh1 Cdh17 Cdk1 Cdv3l1 Cfi Cfl1 Cib1 Clec4a3 Cltc Clu Cnn3 Cnp Col18a1 Col4a1 Copa
Copb2 Cox5a Cox7a2l Cp Cpb2 Cr1l Creld2 Csrp1 Cstb Ctsd Ctsl Cxcl1 Cycs Cyp2c22 Dcn Diaph1 Dnajc9 Dnpep Dpp4 Dstn Dusp3 Dynll1 Eef1b2 Lbp Eif2s1
Eif4a1 Enc1 Epcam Ephx1 Fgb Fkbp11 Fkbp1a Fmo5 G3bp2 Gars1 Gda Gdi2 Glul Glyatl2 Gpnmb Grn Gsap Gstm1 Guk1 Gusb Havcr1 Hck Hmgcs1 Hmgn1 Hmox1
Hnrnpf Hnrnpk Hnrnpm Hp Hprt1 Hsd17b6 Hspa5 Hspa8 Hspe1 Ibsp Igfbp2 Irf1 Irf7 Itgb1 Itih3 Itih4 Itm2c Itpa Kdelr2 Kifc1 Pnp Lamp1 Lcn2 Lgals3 Lgals3bp
LOC120101643 LOC498277 Lsr Lurap1l Lyve1 Mal2 Manf Mgmt Minpp1 Mpc1 Mrfap1 Mrpl17 Mrps12 Msmo1 Mvk Myadm Myh9 Nedd4 Nedd8 Nek6 Net1 Nfe2l2 Nherf1 Ninj1 Nipsnap3a
Nme2 Npc2 Npm1 Nqo1 Oas1k Orm1 Ostf1 P4hb Pacc1 Pcbp1 Pccb Pcolce Pdia3 Pdia5 Pdlim1 Pgam1 Pgk1 Phlda3 Pkdcc Pklr Pla1a Plaat3 Plin3 Plk2 Plpp2
Plrg1 Pold4 Ppp2ca Prc1 Prdx4 Prelid1 Prkar2a Psma5 Psma6 Psmb10 Psmb3 Psmc2 Psme2 Pttg1ip Rab11a Rab6a Rack1 Ran Rbbp7 Rbis Rbp1 Retreg1 RGD1561181 RGD1564906 RGD1565157
Rheb Rhoc Rnaset2 Rpl10 Rpl10a Rpl12 Rpl23 Rpl32 Rpl39 Rps10 Rps11 Rps15 Rps17 Rps19 Rps20 Rps3a Rps5 Rps6 Rps8 Rpsa Rrm1 S100a16 Scarb1 Sdcbp Sec11a
Sec22b Selenof Selenoh Selenow Serp1 Serpina10 Serpina11 Serpina3n Serpina7 Serpinb9 Serping1 Sert1 Sf3b2 Skap2 Slc25a10 Slc34a2 Slc4a4 Smad5 Smpd1 Snrpel1 Snw1 Snx3 Snx5 Sod1 Sod2
Sorbs1 Sparc Spcs3 Sptbn1 Srsf5 Ssr2 Stap2 Stat3 Stk10 Stmn1 Sub1 Sulf2 Sult1a1 Swi5 Tagln2 Tbca Tceal9 Tcp1 Tfrc Tgm2 Tm4sf4 Tm9sf2 Tmed10 Tmed2 Tmed7
Tmed9 Tmem14c Tmem176a Tmem50a Tmem97 Tmpo Tnfrsf12a Tpm4 Tprg1l Tpt1 Tram1 Tuba1b Tubb4b Tubb5 Txn1 Txndc12 Tyrobp Uba2 Ube2b Ube2l6 Ubl3 Ubl4a Ugt2b15 Urah Uso1
Usp18 Vdac2 Vdac3 Vim Vmp1 Vps36 Wdr1 Wfdc2 Wsb2 Ybx1 Ywhah

Down-regulated or lower (289):
Sigmar1, Ndufb8, Tmem205, LOC690768, Gckr, Cyp3a18, Park7, Bach1, Akr1c14, Ppif, Acaa1b, Bckdhb, Slc22a7, Gls2, Nr1h4, Myd88, Cyp2a2, Mrpl16, Ctsh, Fads2, Mbl1, Mrps5, Mcee, Gbe1, Dgat2,
Gjb1, Gamt, Pxmp2, Nptxr, G6pc1, Csad, Alb, Ca3, Ndufb11, Uqcrh, Cdo1, Serpind1, Cdc50a, Cxcl12, Sdc2, Atp5po, Creg1, Rdh16, Acox2, Atf3, Glod5, Ang, Gck, Vkorc1, Nme3,
Lipc, Aldh3a2, Mgst1, Acaa2, Ugp2, Aox1, Fbxo9, Hacl1, Depp1, Pabir1, Nlgn2, Dcxr, Cela1, Sar1b, Fabp7, Slc10a1, Hrg, Cebpa, Znrf1, Pgrmc1, Map2k5, Hsd17b2, Pxmp4, Apoa5, Cmbl,
Haao, Acadvl, Fetub, Ahcy, Hao2, Tsku, Psmg1, Icam1, Rnls, Tspan12, Oaf, Ppp1r3c, Slc22a1, Apcs, Fabp1, Mif, Eci3, Prkd3, Azgp1, HSD3B, Stac3, Asgr2, Apoa2, Mgat3, Rarres2,
Slc19a2, Khk, Atp5mc1, Amacr, G0s2, Stard10, Smim14, Selenop, Kat2b, Cops9, Abcc6, Nipsnap1, Aadac, Pck1, Abat, Plg, Slc25a25, Cavin3, Uqcrc2, Atp5f1a, Dio1, Slc37a4, SULT1C1, Slc25a30, Lhpp,
Vtn, Rida, Hsd17b10, Ppa1, Ppp4r3a, Cd74, Sc5d, Ndufs7, Scp2, Herpud1, Enpep, Gsta2, Cyp7a1, Kynu, Mgat4b, Pecr, Atp5f1c, Acat1, Cyb5a, Ndufa3, Cd302, Apoc1, Etfb, Slco1a1, Qprt,
Lrp1, Hmga2, Fads1, Slco2b1, Papss2, Crem, Adora3, Tsc22d1, Ypel3, Rnase4, Tmem150a, Fmo1, Mrpl15, Ftcd, Decr1, Hal, Grhpr, Rcbtb2, Zfp36l1, Comt, Rpl6, Hsd3b7, Nrep, Acly, Alas2,
Cyp3a23-3a1, Proc, Slpi, Dpys, Nit2, Ces1c, Marchf6, Abhd14b, Clpx, Cyp2f4, Bkgd, Gdf15, Acadm, Ca5a, Rab29, Cyp4f6, Slc46a1, Adtrp, Cyp1a2, Naxd, Fth1, Ak3, Isca2, Wbp1l, Pemt,
Fcna, Akap4, Mtarc1, Plbd1, Ndufa5, Alad, Gsta3, Tst, Tmbim6, Rdh7, Fbp1, Pon1, Dnase1l3, Hadh, Kcna2, Lamtor2, Mtarc2, Sdhb, Xylb, Gc, Sds, Prdx1, Cd14, Gnmt, Slc7a9,
Nt5e, Aadat, Acsl1, Adra2b, Prodh2, Amfr, Agt, Sult2a1, Cideb, Fasn, Gys2, Rpl18, Serpina3m, Srd5a1, Echs1, Klkb1, Ndufv2, Ivd, Nfib, Pigr, Insig2, Cyp2c11, Ces1e, Macrod1, Lcat,
Baat, Banf1, Acsl4, Enpp2, Vps51, Dmgdh, Acads, Otc, Ehhadh, Prodh1, Avpr1a, Sult1e1, Ddc, Dhrs3, Dhtkd1, LOC366772, Cyp2c6, As3mt, Tacr1, Msrb1, Tmem214, Cpq, Gucy1b2, RT1-Da, Cdip1,
Pfkfb1, Ndufb10, Stmp1, Clp1, Ethe1, Crot, Cisd1, Inhbe, Mrps35, Serpina3c, RGD1565889, Prph, Retsat, Cpt1a
